Vitamin K4_NCI-H1573
Homo sapiens, Harmonizome dataset Tahoe Therapeutics Tahoe 100M Perturbation Atlas

Vitamin K4 perturbation in NCI-H1573 cell line (Tahoe Therapeutics)

Set type: drug perturbation
Association: gene-drug perturbation associations by differential expression of gene following drug perturbation
Measurement: gene expression by RNA-seq

Increased expression (100):
EGFR, ASPH, THSD4, GPRC5A, PTPRM, PDLIM5, SEMA3C, EFNA5, DOCK5, CEACAM5, MCL1, INTS6, LPP, SLTM, LMO7, PHLDB2, RNF213, SHANK2, SCEL, PDE4D, ZSWIM6, MAML3, FOXP1, CEACAM6, VCL,
IMMP2L, BCAR3, TXNRD1, SRGAP1, AGAP1, TRAPPC9, LGALS12, GRAMD1B, AKAP13, AREG, LRBA, HSP90AA1, LAMC2, NTN4, DSPP, MYO1E, RABGAP1L, CAV2, RIMS2, EIF2AK2, PM20D1, CCSER1, PRKCA, CUX1, HOMER1,
DSCAM, SMYD3, TNS3, PATJ, CPE, CMIP, VMP1, MYO1D, TBC1D5, MYOF, PKM, CCND1, IGFBP5, PACS1, POTEF, ST14, CXCL8, RAD51B, HERC4, MSN, STAU2, BRIP1, PITPNC1, EHBP1, DOCK1,
TPM4, FZR1, MBNL1, DIP2B, ASAP1, SAMD4A, PPP3CA, KRT7, CATSPERB, EIF4G3, NR4A1, ABCC3, NHS, TRIP12, TANC2, KRT8, SP100, PLS3, UGGT2, LAMA4, RALGAPA2, TEAD1, RERE, MIPOL1, KYNU

Decreased expression (100):
- GAPDH (glyceraldehyde-3-phosphate dehydrogenase)
- ERO1A (endoplasmic reticulum oxidoreductase 1 alpha)
- NDRG1 (N-myc downstream regulated 1)
- NAMPT (nicotinamide phosphoribosyltransferase)
- H1-0 (H1.0 linker histone)
- FAM13A (family with sequence similarity 13 member A)
- HSPA5 (heat shock protein family A (Hsp70) member 5)
- HSP90B1 (heat shock protein 90 beta family member 1)
- TMEM165 (transmembrane protein 165)
- RBPJ (recombination signal binding protein for immunoglobulin kappa J region)
- PTGS2 (prostaglandin-endoperoxide synthase 2)
- CAMTA1 (calmodulin binding transcription activator 1)
- TPT1 (tumor protein, translationally-controlled 1)
- NGLY1 (N-glycanase 1)
- FHIP1A (FHF complex subunit HOOK interacting protein 1A)
- RAB1A (RAB1A, member RAS oncogene family)
- PTMA (prothymosin alpha)
- PGK1 (phosphoglycerate kinase 1)
- BRWD3 (bromodomain and WD repeat domain containing 3)
- KDM3A (lysine demethylase 3A)
- WDR45B (WD repeat domain 45B)
- MT2A (metallothionein 2A)
- SEMA4B (semaphorin 4B)
- PRRC2C (proline rich coiled-coil 2C)
- RICTOR (RPTOR independent companion of MTOR complex 2)
- MORF4L2 (mortality factor 4 like 2)
- HELZ (helicase with zinc finger)
- AGO2 (argonaute RISC catalytic component 2)
- BTG1 (BTG anti-proliferation factor 1)
- UVRAG (UV radiation resistance associated)
- PPFIA1 (PPFI scaffold protein A1)
- SEC31A (SEC31 homolog A, COPII component)
- OGA (O-GlcNAcase)
- RUNX1 (RUNX family transcription factor 1)
- SEPTIN2 (septin 2)
- BRWD1 (bromodomain and WD repeat domain containing 1)
- ANKRD12 (ankyrin repeat domain 12)
- HBP1 (HMG-box transcription factor 1)
- ARFGEF2 (ARF guanine nucleotide exchange factor 2)
- PDIA3 (protein disulfide isomerase family A member 3)
- RBM39 (RNA binding motif protein 39)
- KMT2E (lysine methyltransferase 2E (inactive))
- LOC112694756 (uncharaterized LOC112694756)
- SEC61G (SEC61 translocon subunit gamma)
- DDX17 (DEAD-box helicase 17)
- RPS24 (ribosomal protein S24)
- MXI1 (MAX interactor 1, dimerization protein)
- ARID2 (AT-rich interaction domain 2)
- RPLP1 (ribosomal protein lateral stalk subunit P1)
- HDLBP (high density lipoprotein binding protein)
- SPAG9 (sperm associated antigen 9)
- ZNF292 (zinc finger protein 292)
- RAB7A (RAB7A, member RAS oncogene family)
- HNRNPU (heterogeneous nuclear ribonucleoprotein U)
- RNMT (RNA guanine-7 methyltransferase)
- TOP1 (DNA topoisomerase I)
- RNF145 (ring finger protein 145)
- UBE2O (ubiquitin conjugating enzyme E2 O)
- PABPC1 (poly(A) binding protein cytoplasmic 1)
- KANSL1 (KAT8 regulatory NSL complex subunit 1)
- PUM2 (pumilio RNA binding family member 2)
- BIRC6 (baculoviral IAP repeat containing 6)
- DNAJC3 (DnaJ heat shock protein family (Hsp40) member C3)
- RAP1B (RAP1B, member of RAS oncogene family)
- P4HA1 (prolyl 4-hydroxylase subunit alpha 1)
- ARRDC3 (arrestin domain containing 3)
- PPP2R2A (protein phosphatase 2 regulatory subunit Balpha)
- RABGEF1 (RAB guanine nucleotide exchange factor 1)
- UBE2D3 (ubiquitin conjugating enzyme E2 D3)
- MAP3K2 (mitogen-activated protein kinase kinase kinase 2)
- LANCL2 (LanC like glutathione S-transferase 2)
- KDM5B (lysine demethylase 5B)
- ANKHD1 (ankyrin repeat and KH domain containing 1)
- DTNA (dystrobrevin alpha)
- ELL2 (elongation factor for RNA polymerase II 2)
- MARF1 (meiosis regulator and mRNA stability factor 1)
- PNISR (PNN interacting serine and arginine rich protein)
- KCMF1 (potassium channel modulatory factor 1)
- RPL34 (ribosomal protein L34)
- ANKRD10 (ankyrin repeat domain 10)
- NIPBL (NIPBL cohesin loading factor)
- FTL (ferritin light chain)
- WASF2 (WASP family member 2)
- SMURF1 (SMAD specific E3 ubiquitin protein ligase 1)
- RNF19A (ring finger protein 19A, RBR E3 ubiquitin protein ligase)
- TPD52 (tumor protein D52)
- PDE8A (phosphodiesterase 8A)
- ADAM17 (ADAM metallopeptidase domain 17)
- ATP1B1 (ATPase Na+/K+ transporting subunit beta 1)
- USP9X (ubiquitin specific peptidase 9 X-linked)
- P4HB (prolyl 4-hydroxylase subunit beta)
- RPS6KA3 (ribosomal protein S6 kinase A3)
- IER3 (immediate early response 3)
- TAF1D (TATA-box binding protein associated factor, RNA polymerase I subunit D)
- SQSTM1 (sequestosome 1)
- TBC1D22A (TBC1 domain family member 22A)
- FNIP1 (folliculin interacting protein 1)
- LAMB3 (laminin subunit beta 3)
- NDE1 (nudE neurodevelopment protein 1)
- TSC22D2 (TSC22 domain family member 2)
